# LJP006 HS578T 3H-GDC-0941-3.33

Organism: Homo sapiens
Source: Enrichr library LINCS L1000 Chem Pert
Set type: genes differentially expressed after treatment with a drug or compound
Resource: https://clue.io/

Up-regulated or higher (32):
ACKR3 ADA ADD3 CLEC2B CRABP1 CRABP2 DCN DMTF1 ENPEP FAM13A FOXO4 GNAI1 GOLGA8A GPC4 GPR137B GPRC5B HSD17B11 IGF1 LUM MATN2 NGRN OLFM1 PBXIP1 PDGFRA PNRC1
RAB13 RPS11 SOX4 TFPI TMEM45A TUSC3 VTCN1

Down-regulated or lower (40):
- AMD1 (adenosylmethionine decarboxylase 1)
- CA2 (carbonic anhydrase 2)
- CALM1 (calmodulin 1)
- CCL2 (C-C motif chemokine ligand 2)
- CCND1 (cyclin D1)
- CD24 (CD24 molecule)
- CDC25A (cell division cycle 25A)
- CEACAM6 (CEA cell adhesion molecule 6)
- CHAC1 (ChaC glutathione specific gamma-glutamylcyclotransferase 1)
- CLGN (calmegin)
- DDIT4 (DNA damage inducible transcript 4)
- DKK1 (dickkopf Wnt signaling pathway inhibitor 1)
- EDN1 (endothelin 1)
- EMP1 (epithelial membrane protein 1)
- FAM107A (family with sequence similarity 107 member A)
- FOSL1 (FOS like 1, AP-1 transcription factor subunit)
- GADD45B (growth arrest and DNA damage inducible beta)
- GCLM (glutamate-cysteine ligase modifier subunit)
- GPRC5A (G protein-coupled receptor class C group 5 member A)
- HSPA1A (heat shock protein family A (Hsp70) member 1A)
- JMJD6 (jumonji domain containing 6, arginine demethylase and lysine hydroxylase)
- KRT18 (keratin 18)
- MAT2A (methionine adenosyltransferase 2A)
- MYBL1 (MYB proto-oncogene like 1)
- NKX3-1 (NK3 homeobox 1)
- PHLDA1 (pleckstrin homology like domain family A member 1)
- PHLDA2 (pleckstrin homology like domain family A member 2)
- PLAC8 (placenta associated 8)
- PNP (purine nucleoside phosphorylase)
- RRS1 (regulator of ribosome synthesis 1)
- RTN1 (reticulon 1)
- S100P (S100 calcium binding protein P)
- SEC61G (SEC61 translocon subunit gamma)
- SEC62 (SEC62 preprotein translocation factor)
- SNAP25 (synaptosome associated protein 25)
- SPP1 (secreted phosphoprotein 1)
- SRGN (serglycin)
- SRSF7 (serine and arginine rich splicing factor 7)
- TFRC (transferrin receptor)
- TMSB15A (thymosin beta 15A)
